Set: CPC013 A549 6H-st4049616-10.0
Species: Homo sapiens
Database: Enrichr library LINCS L1000 Chem Pert
Set type: genes differentially expressed after treatment with a drug or compound
Resource: https://clue.io/

Up-regulated or higher (68):
GPATCH8, TNFRSF4, DENR, BLNK, BAX, HADHB, EHD1, ATP5PD, GTF2E2, BLOC1S1, GHRHR, CCDC92, ERG, HNRNPH2, DNAH3, ADAM3A, ECEL1, SPATA6, PLEKHJ1, PPIG, CLSPN, HCG4B, PLSCR1, ARL3, AGRN,
CD47, PRKAR1B, HESX1, TSPOAP1, GDI2, BTBD7, CASP6, EVA1B, EPHB1, DDR1, BRF1, DEPDC5, CASKIN2, CHD3, EIF1AX, ADM, GNA11, CLDN18, ASMT, ARTN, CLDN7, AMZ2, AKT3, COL6A1, MIR9-1HG,
AHNAK, CEP83, ESRRA, AKR1C1, BIN1, ADAMTS2, CDK10, MAN2B1, BMP8B, ZNF862, ERAP1, MISP, HEBP1, FMO2, RC3H2, HLTF, PRKAR1A, TBC1D31

Down-regulated or lower (113):
ADCY9, ADK, AGL, ALOX5AP, AP2S1, AQP1, ATF1, BCAR3, BIRC5, BMP3, BNIP3, BRD3OS, CALU, CAPG, CASP1, CBFA2T2, CD40, CD44, CDC42, CTTN, CUL9, CXCR5, DDX27, DLEC1, DLGAP4,
EDA2R, EDEM1, ENDOU, EPHA3, EZH2, FAM234B, FZD9, GNAI3, HBS1L, HEY1, HTR5A, HUNK, HUS1, IBTK, IER3IP1, IFNAR1, IGF1R, IGFBP1, IGHMBP2, IL22RA1, IMPDH1, INHBA, ITGB5, KDM4A, KIAA0509,
KLHL26, KLK13, LOX, LPCAT4, MARS1, MFNG, MLNR, MSX1, NAV2, NFATC4, NFKBIE, NOX4, NPAS2, NPAT, NPBWR2, NPEPL1, NPM1, NPR2, NPRL3, NPY, NQO2, NR2E3, NRF1, NRP1, NSUN6,
P2RY2, PGRMC1, PHC1, PKLR, PLXNA1, PMP22, PPFIBP2, PPIA, PSG1, PTGES, PTMA, PTPN21, PTPRC, RAB11FIP2, REEP4, RGS5, RIMS2, RPA1, RPA2, RPL18, RRAGA, RREB1, SMC3, SYNRG, TAX1BP1,
TBC1D4, TCF12, TCF3, TCFL5, TM4SF1, TMEM161A, TMPRSS3, USP7, WDR7, WNT7A, WSB2, XIST, ZKSCAN5
